LJP005 MCF10A 3H-crizotinib-10
Homo sapiens, Enrichr library LINCS L1000 Chem Pert

Set type: genes differentially expressed after treatment with a drug or compound
Resource: https://clue.io/

Up-regulated or higher (41):
MSMO1, FOLR1, MTCL1, KLHL24, TGFBR3, LAMC1, SYNE2, FOXO3, TCN1, PLCB1, CDKN1B, CBLB, GDF15, APOD, CXCR4, AKR1B10, TFPI, VCAM1, TNFSF10, GPRC5B, HMGCS1, CSGALNACT1, STAR, SYT1, FNDC3B,
CCPG1, FGFR4, RBPMS, NFIL3, CD36, TGFBR2, AK4, AKR1C3, UGCG, INSIG1, RAB29, AKR1C2, CCN3, BTG1, CFD, TSC22D3

Down-regulated or lower (27):
- SLC16A3 (solute carrier family 16 member 3)
- NUP85 (nucleoporin 85)
- SCAND1 (SCAN domain containing 1)
- GASK1B (golgi associated kinase 1B)
- GALNT3 (polypeptide N-acetylgalactosaminyltransferase 3)
- ID1 (inhibitor of DNA binding 1)
- COL1A2 (collagen type I alpha 2 chain)
- SPP1 (secreted phosphoprotein 1)
- ENC1 (ectodermal-neural cortex 1)
- HMG20B (high mobility group 20B)
- ISG15 (ISG15 ubiquitin like modifier)
- GLIPR1 (GLI pathogenesis related 1)
- SFN (stratifin)
- KLF10 (KLF transcription factor 10)
- ESR1 (estrogen receptor 1)
- MT1E (metallothionein 1E)
- MAT2A (methionine adenosyltransferase 2A)
- F3 (coagulation factor III, tissue factor)
- CCND1 (cyclin D1)
- SERPINE1 (serpin family E member 1)
- FERMT1 (FERM domain containing kindlin 1)
- CXCL14 (C-X-C motif chemokine ligand 14)
- MKNK2 (MAPK interacting serine/threonine kinase 2)
- SCGB2A1 (secretoglobin family 2A member 1)
- WNT5A (Wnt family member 5A)
- CAPG (capping actin protein, gelsolin like)
- EIF4A1 (eukaryotic translation initiation factor 4A1)
